Organism: Homo sapiens
Source: ChEA3 benchmark signatures
Content: genes that go up after a single transcription factor is knocked out, knocked down or overexpressed (GEO study)

Genes (308):
ACTA2, ACTG2, ACTN1, ADORA2B, AHR, AKR1B10, ANKRD22, ANKRD29, ANXA1, ANXA3, ANXA8, AP1S3, ARHGAP42, ARHGDIB, ARL14, ARMCX2, ARSJ, ATP2B1-AS1, BAIAP2L1, BCL6, BEX2, BFSP1, BLCAP, BTC, C4orf54,
CACNG4, CALD1, CAPN14, CAV1, CAV2, CCDC144BP, CCDC92, CCL26, CCN1, CCN2, CCPG1, CDC42EP3, CDC50A, CDH3, CDKN2B, CLDN1, CLIP4, CNN2, COL3A1, COTL1, CPE, CREBRF, CRIM1, CSRP1, CTHRC1,
CXCL11, CXCL2, CXCL3, CXCL8, CYP1A1, CYP24A1, DBN1, DDIT3, DEFB1, DHX57, DNER, DNM3, DOCK8, DUSP10, DUSP6, EDN1, EEF1A2, EPHA2, EPHA4, ERMP1, ERO1A, ERP27, ERRFI1, F3, FCRLB,
FGF13, FHL1, FHL2, FIGN, FLNA, FOXC1, FRMD6, FSCN1, GADD45A, GALNT2, GBE1, GCNA, GEM, GFPT2, GJA1, GLCCI1, GLDN, GLIPR1, GLRA3, GNG12, GNGT1, GPNMB, GPR87, GRB14, GSTM1,
GSTM2, GSTM4, HACD1, HEG1, HES4, HMCN1, HMGN2P46, HMOX1, HSD17B6, HSPB8, ID2B, IFFO2, IFNB1, IFNL1, IGFBP2, IGFBP3, IGFBP6, IGSF1, IL13RA1, IL6, INHBA, INHBE, ITGA6, ITGAV, ITGB8,
ITIH2, JAG1, KLF10, KLF4, KLF6, KRT13, KRT16, KRT17, KRT6A, KRT6B, KRT6C, KRT80, LAMB3, LAMC1, LAMC2, LARP6, LCN2, LCP1, LGALS1, LIF, LINC01003, LINC01213, LOXL1, LRRC61, LSR,
LYN, MACC1, MAFK, MALL, MAP2, MAP7D1, MATN2, MATN3, MBNL1-AS1, MGLL, MGP, MICALL1, MID1, MIR22HG, MORN2, MPZL2, MSRB3, MYADM, MYH9, MYL12B, MYLK, NABP1, NCF2, NDRG4, NME4,
NOL12, NOVA1, NPR1, NRAD1, NTN4, NUAK1, OLFM4, OLFML3, OPN3, OSMR, PAEP, PALLD, PALM3, PAM, PAPSS2, PAX8-AS1, PCAT6, PCNX3, PDLIM1, PDLIM5, PDLIM7, PEA15, PGBD5, PGM2L1, PHLDA1,
PHLDA3, PIM1, PLEKHO1, PLK2, PLS3, PMAIP1, PMEPA1, PPARG, PPL, PPME1, PPP1R15A, PPP1R18, PRTFDC1, PURPL, PWWP3B, PXDN, QPCT, RAB23, RAB24, RAI14, RASD1, RASGRP1, RHCG, RHOBTB1, RIT1,
RND3, RPS6KA3, RRAS, RTL5, RTL8C, RUBCNL, S100A10, S100A2, S100A6, SACS, SAMD4A, SCARNA15, SCHIP1, SERPINH1, SESN2, SH3BGR, SH3BGRL3, SH3KBP1, SLC25A25, SLC2A12, SLC31A2, SLITRK6, SNAI2, SNHG9, SNORA28,
SOX9, SPAG4, SPOCD1, SPRR1A, SPRR1B, SPRR3, STK38L, STK39, STX12, STXBP5, SULF1, SVIL, TAGLN, TBC1D2, TCN1, TGFA, TGFB1I1, TGFB2, TGM2, TIMP2, TIMP3, TLR2, TMTC2, TNFAIP6, TNFRSF12A,
TNFRSF21, TPM1, TPM2, TPM3P9, TPM4, TPST2, TSPAN2, TUBA1A, TUBB2A, TUFT1, TYRP1, UCA1, UCP2, ULBP2, ULK1, UPK3B, VASP, VMP1, VOPP1, WLS, WWC3, ZBED10P, ZBTB18, ZDHHC16, ZDHHC7,
ZFP36, ZNF117, ZNF267, ZNF432, ZNF561, ZNF616, ZNF680, ZYX

Experiment: TFAP2C SIRNA HUMAN GSE15481 CREEDSID GENE 2893 UP
